Organism: Homo sapiens
Source: Harmonizome dataset CM4AI KOLF21J CRISPRi Gene Perturbation Atlas
Set type: gene perturbation
Association: gene-gene perturbation associations by differential expression of gene A following perturbation of gene B
Measurement: gene expression by RNA-seq

Increased expression (246):
RHBG, PTX3, CD200R1L, ALS2CL, TECTA, KLRK1, CEL, VIRMA, CCDC9B, GATA3, GCSAML, MT1M, RFX4, GRHL3, CACNG2, CYP3A43, ESYT2, CARD16, MC1R, PLAC1, CHCT1, WASL-DT, NUDT18, C17orf113, MCOLN3,
PCDHAC1, TAL2, EFCAB12, ZNF610, PRTN3, GNRHR, UBXN10, SLC6A3, TLX2, SLC5A9, MAPRE2, MYO7A, NKX2-5, CAPN14, OR2A1, LOC390937, DDX43, CES3, PLVAP, CCDC85B, FER1L6, TMPRSS11E, KLHL31, ZNF503, TM4SF5,
TMEM151A, PKD1L1, GFAP, ANKRD34A, SLC25A41, NME8, DSG3, AADACL3, HGF, CD160, TUBB8, COLEC11, TRPC3, FOLR3, CX3CL1, HCRTR1, PRELP, NXPH3, ADRB2, LRRC56, CLDN9, LOC124900192, SQOR, CCN1, PTH1R,
OTOA, RAG2, YPEL4, CAPN9, DUSP9, GIPR, APOBEC3H, MYZAP, ODAD1, DNAAF4, OR9H1, FAM90A12, LHFPL7, CIBAR2, DUSP29, RNF227, CPLANE2, ODAD4, TBXT, DERPC, GGTA1, TMPRSS6, ASB9, ZNF446, PRR4,
INSRR, PRRT4, ESR1, BLNK, RPL18, C1orf162, UROC1, CD48, AMBP, TNFRSF14, CDK5R2, CCR7, OR51M1, HTR3E, ASIC4, GPR83, PABPC1L2B, ARMC12, VCX3A, C7, SAA4, C7orf57, CCR9, TEX101, NAP1L4,
INHA, SERINC4, CD248, PEBP4, SNX30, C22orf42, C2CD4B, VWA7, PPP1R14C, P2RX2, ETNPPL, C11orf91, HSPB8, ACE, TTBK1, ZNF365, CCDC154, ERICH6, AMIGO1, CST7, MT2A, DAPK3, TEX12, ZNF596, NIM1K,
ADGRD1, AKR7A3, LDLRAD2, SLA, LMAN1L, PLA2G2C, SMPD2, C22orf31, PDK4, DAPL1, CTSE, KLK5, PDHB, UTS2R, EPHA10, KCNV1, MESP1, AMH, SCNN1D, GDPD5, DMRT1, SEZ6L, MAPK11, ITIH2, ICAM2,
C5orf46, B3GNT9, OR52I2, OPN1SW, ANXA1, ADAM20, MAGEA12, ANKRD2, CPLX1, NPC1L1, C16orf54, STEAP4, MYL3, SPAG8, EPHB3, SIMC1, LHX6, SPDEF, ATG4B, PSD2, NAA11, TBC1D26, CA9, TRPV2, MAEL,
POSTN, TST, VPS26B, MST1, PRR15L, MAGEA9B, ZNF534, RLN3, KCNJ10, LONRF3, CD80, SLITRK6, PYGM, TLK2, CERS6, ARHGEF33, AMOTL2, EOLA2, ROR1, SGF29, ABITRAM, MYBPC2, PRUNE2, SSBP3, FANCF,
ZEB1, TIGD6, SH3GL3, PRKCD, KRABD2, MMAB, ITGA9, RGMA, MRM2, ZFP82, RBBP9, NEK1, LOC122455342, SMIM12, MUL1, TEAD2, CWC22, COMTD1, LYSMD4, RGS9, GSK3A

Decreased expression (117):
- KYAT3 (kynurenine aminotransferase 3)
- DPYD (dihydropyrimidine dehydrogenase)
- PRXL2C (peroxiredoxin like 2C)
- ZCWPW1 (zinc finger CW-type and PWWP domain containing 1)
- DNAI3 (dynein axonemal intermediate chain 3)
- ZBTB48 (zinc finger and BTB domain containing 48)
- CCDC62 (coiled-coil domain containing 62)
- TRIM73 (tripartite motif containing 73)
- RNASE1 (ribonuclease A family member 1, pancreatic)
- GRM1 (glutamate metabotropic receptor 1)
- PRG2 (proteoglycan 2, pro eosinophil major basic protein)
- SS18L1 (SS18L1 subunit of BAF chromatin remodeling complex)
- PHYHIPL (phytanoyl-CoA 2-hydroxylase interacting protein like)
- IPO7 (importin 7)
- FAM167B (family with sequence similarity 167 member B)
- CDH9 (cadherin 9)
- PCDHB3 (protocadherin beta 3)
- UQCRHL (ubiquinol-cytochrome c reductase hinge protein like)
- OFD1 (OFD1 centriole and centriolar satellite protein)
- CA11 (carbonic anhydrase 11 (inactive))
- LRRIQ1 (leucine rich repeats and IQ motif containing 1)
- NPIPA5 (nuclear pore complex interacting protein family member A5)
- RSPH1 (radial spoke head component 1)
- OVCH2 (ovochymase 2)
- PDE3B (phosphodiesterase 3B)
- LMAN2 (lectin, mannose binding 2)
- MGST1 (microsomal glutathione S-transferase 1)
- SNPH (syntaphilin)
- TLL1 (tolloid like 1)
- TSPYL2 (TSPY like 2)
- H4C4 (H4 clustered histone 4)
- TMEM225B (transmembrane protein 225B)
- SMIM38 (small integral membrane protein 38)
- SLC66A3 (solute carrier family 66 member 3)
- CCDC196 (coiled-coil domain containing 196)
- KLK14 (kallikrein related peptidase 14)
- LRRC17 (leucine rich repeat containing 17)
- FAM13C (family with sequence similarity 13 member C)
- PYY (peptide YY)
- FAM222A (family with sequence similarity 222 member A)
- ZFP3 (ZFP3 zinc finger protein)
- SMIM45 (small integral membrane protein 45)
- CD70 (CD70 molecule)
- GBX2 (gastrulation brain homeobox 2)
- DLG5 (discs large MAGUK scaffold protein 5)
- GUSB (glucuronidase beta)
- TET2 (tet methylcytosine dioxygenase 2)
- DNLZ (DNL-type zinc finger)
- MYL6B (myosin light chain 6B)
- H4C16 (H4 histone 16)
- GTF2F1 (general transcription factor IIF subunit 1)
- ZNF771 (zinc finger protein 771)
- POLR3D (RNA polymerase III subunit D)
- POLR3A (RNA polymerase III subunit A)
- EFNB3 (ephrin B3)
- TRIB2 (tribbles pseudokinase 2)
- LAMP1 (lysosome associated membrane protein 1)
- PIP5KL1 (phosphatidylinositol-4-phosphate 5-kinase like 1)
- EPN1 (epsin 1)
- PLEKHO1 (pleckstrin homology domain containing O1)
- HOOK3 (hook microtubule tethering protein 3)
- SLC25A14 (solute carrier family 25 member 14)
- PGAP1 (post-GPI attachment to proteins inositol deacylase 1)
- UTP23 (UTP23 small subunit processome component)
- CAMK2D (calcium/calmodulin dependent protein kinase II delta)
- ROCK2 (Rho associated coiled-coil containing protein kinase 2)
- FAM117B (family with sequence similarity 117 member B)
- RAB23 (RAB23, member RAS oncogene family)
- MORN3 (MORN repeat containing 3)
- GNG3 (G protein subunit gamma 3)
- KDM5B (lysine demethylase 5B)
- ZNF763 (zinc finger protein 763)
- TMEM50B (transmembrane protein 50B)
- BBOF1 (basal body orientation factor 1)
- IFI16 (interferon gamma inducible protein 16)
- MATCAP1 (microtubule associated tyrosine carboxypeptidase 1)
- SEMA3B (semaphorin 3B)
- BTN3A1 (butyrophilin subfamily 3 member A1)
- IMPDH2 (inosine monophosphate dehydrogenase 2)
- AP1S2 (adaptor related protein complex 1 subunit sigma 2)
- BKGD (beta-keto-L-gulonate decarboxylase)
- FOXK1 (forkhead box K1)
- RNF149 (ring finger protein 149)
- ZMYM5 (zinc finger MYM-type containing 5)
- SORCS2 (sortilin related VPS10 domain containing receptor 2)
- DPH5 (diphthamide biosynthesis 5)
- TIMELESS (timeless circadian regulator)
- RPL22L1 (ribosomal protein L22 like 1)
- DIS3 (DIS3 exosome endoribonuclease and 3'-5' exoribonuclease)
- ITGB1 (integrin subunit beta 1)
- PLAAT5 (phospholipase A and acyltransferase 5)
- RNF32 (ring finger protein 32)
- ZRANB2 (zinc finger RANBP2-type containing 2)
- DGCR2 (DiGeorge syndrome critical region gene 2)
- TAF3 (TATA-box binding protein associated factor 3)
- GAB2 (GRB2 associated binding protein 2)
- UBE2H (ubiquitin conjugating enzyme E2 H)
- BMAL2 (basic helix-loop-helix ARNT like 2)
- TSC22D1 (TSC22 domain family member 1)
- DGKH (diacylglycerol kinase eta)
- FARS2 (phenylalanyl-tRNA synthetase 2, mitochondrial)
- TPD52 (tumor protein D52)
- WDR25 (WD repeat domain 25)
- ECT2 (epithelial cell transforming 2)
- TMEM147 (transmembrane protein 147)
- TOP1 (DNA topoisomerase I)
- B3GALT5 (beta-1,3-galactosyltransferase 5)
- NEDD1 (NEDD1 gamma-tubulin ring complex targeting factor)
- NAA80 (N-alpha-acetyltransferase 80, NatH catalytic subunit)
- DOC2B (double C2 domain beta)
- SPDYE2 (speedy/RINGO cell cycle regulator family member E2)
- PLPPR4 (phospholipid phosphatase related 4)
- MAL2 (mal, T cell differentiation protein 2)
- HNRNPA3 (heterogeneous nuclear ribonucleoprotein A3)
- CSRNP2 (cysteine and serine rich nuclear protein 2)
- IKZF4 (IKAROS family zinc finger 4)
- AARS2 (alanyl-tRNA synthetase 2, mitochondrial)

Gene set: PRCC
papillary renal cell carcinoma (translocation-associated). This gene encodes a protein that may play a role in pre-mRNA splicing. Chromosomal translocations (X;1)(p11;q21) that result in fusion of this gene to TFE3 (GeneID 7030) have been associated with papillary renal cell carcinoma. A PRCC-TFE3 fusion protein is expressed in affected carcinomas and is likely associated with altered gene transactivation. This fusion protein has also been associated with disruption of the cell cycle.[provided by RefSeq, Aug 2010] (NCBI Entrez Gene Database, 5546)
